Organism: Homo sapiens
Source: Enrichr library LINCS L1000 Chem Pert
Set type: genes differentially expressed after treatment with a drug or compound
Resource: https://clue.io/

Up-regulated or higher (124):
TAFAZZIN, AVEN, JPT2, DNMT1, NAV2, KCNA10, CAPN10, RECK, CCR1, ADH5, NRCAM, PPIA, TBC1D13, NPR1, MIS18A, CD24, POU4F2, LGR4, ARHGAP28, SLC27A3, MDN1, C2CD2L, AMDHD2, CEP72, GYG2,
KAZN, IFT81, IL12A, PROM1, NR4A3, IL27RA, SMNDC1, ITSN1, C11orf71, KCNA2, TBC1D1, LARP1, MIR9-1HG, NALF2, RTN3, ANKRD1, NUPR1, ATP2C1, NUMA1, ECEL1, WDR59, BHLHE40, AP1S1, REEP4, CD40,
ATP2B1, ABI2, TMEM156, DCSTAMP, ITGA2B, BLTP1, BABAM2, ANKRD7, ULK2, FGFR4, BUB1B, TMEM161A, HSPG2, MAPKAPK2, CLEC7A, CEP68, PTMA, ENSA, TM6SF1, CLU, BTBD7, INPP5B, STAMBP, NPEPL1, RREB1,
NTRK2, SLC35A3, PAX4, CDK10, ITPR1, LAMA4, ATP5MJ, HMOX1, CD84, AKR1C3, NRXN2, NUS1P3, CHD8, FAH, API5, MARF1, RAD51C, IPO7, PRDM10, IL16, AKR1B1, KAZALD1, ZC3H7B, SEC23A, ALMS1,
PLCE1, ITGB6, TDRD3, DDX31, TCTN3, TBC1D9, ASPH, ETF1, LAPTM5, CCND3, PGRMC1, DTX2, ID4, NOS3, RPA1, GMFB, ITGA2, FAIM, GOLGA1, IER3IP1, KIR3DL1, MIA2, ITGB5, FAM234B

Down-regulated or lower (76):
CDH18, CCDC22, MYO10, NOSIP, SLC19A4P, CSRP1, MSX1, MOK, AARSD1, ALMS1, EGFL6, AASDHPPT, RAD9A, OARD1, BIRC3, GOSR2, TLCD3A, CYP3A43, DDIT4, ADCY2, PLS3, CDC14A, DMAC2L, TFDP1, AP3S2,
C3, RFX5, CRCT1, ATP2C1, ELAVL1, IL6ST, DNM3, RFC2, CIAO3, SLC38A6, NUP62, PSIP1, LYRM1, CACNB1, GABRP, PPP1R17, ATAD3A, DAXX, ADSL, BECN1, ERG28, C5, ARHGEF40, GPD2, PHKG2,
GRAMD1C, SQOR, SLC22A1, PPIE, FGF20, CHIC2, GABRA4, TCF20, ATXN7L1, PSME2, PCM1, STAT5B, ECD, ASB1, BABAM2, NUP93, CD86, DCUN1D4, ILK, PLSCR4, CAT, RNASEH2A, GABRG2, CHRNG, C2CD2,
CROCC

Gene set: CPC006 PC3 6H-ag14361-25.0
